Organism: Homo sapiens
Source: ChEA3 benchmark signatures
Content: genes that go down after a single transcription factor is knocked out, knocked down or overexpressed (GEO study)

Genes (396):
AAAS, ABCB1, ABCD2, ABHD14B, ACADL, ACOT2, ACVR1C, ADAMTS3, ADD3, AFG3L2, AGA, AGO3, AHCTF1, ALKBH6, ALKBH8, AMN1, ANKRD12, ANKRD13C-DT, ANKRD39, ANKRD7, ANOS1, AP4S1, APLP1, APOC1, APOE,
APPL2, APTR, ARL14, ARL17B, ATL1, ATOSA, ATP10D, BAZ1A, BBS4, BCAT1, BEX4, BOLA1, BPHL, BRMS1L, BTN3A3, CA11, CAP2, CCDC121, CCDC125, CCDC68, CCNA1, CCNT1, CENPE, CEP76, CHMP1B,
CHMP4A, CHMP4C, CKMT1A, CNTN1, CNTNAP3, COCH, COL12A1, COQ6, CPE, CPEB4, CPM, CRABP2, CREM, CRH, CRIP1, CRIP2, CRISPLD1, CT45A1, CTAGE9, CTCFL, CTSO, DAB1, DAB2, DCP1A, DDAH2,
DDHD2, DDX25, DEDD, DHRS2, DLGAP1-AS2, DPEP3, DPM3, DSG2, DUSP6, DYNC2H1, DYNLT2B, DZIP3, ECH1, EFCAB7, EID3, EIPR1, ELK3, ELMOD1, ENPEP, EOMES, EPDR1, ERCC3, ETHE1, F8, FADS1,
FAM133A, FAM177A1, FAM27C, FAM86B1, FBXL21P, FBXO17, FBXO27, FCHO2, FDXACB1, FGF5, FHL2, G0S2, G2E3, GABRB3, GALC, GALNS, GAS5, GATAD1, GBP1, GHR, GMPR2, GOLGA6L5P, GPAT2, GPM6A, GPR137B,
GPR37, GRB14, GSAP, GSTO2, GUCY1A2, GULP1, GXYLT1, GXYLT2, H2BC4, H3C10, HARS2, HAUS4, HEATR5A, HENMT1, HERC2P9, HLA-DMA, HMCN1, HMGN5, HNF4G, HNRNPUL2, HOXA1, HSBP1, HSPB1, IDI1, IFI35,
IL7, IMPA2, INA, IQUB, ITGA2, ITPA, ITPKC, KBTBD3, KCNN4, KDM1B, KHNYN, KIAA0753, KIF21A, KIFAP3, KIRREL2, KLHL28, KLRF1, KPNA5, KRCC1, L3HYPDH, L3MBTL3, LAMA2, LAMA5-AS1, LAMTOR2, LANCL1,
LINC00467, LINC01002, LINC01116, LINC01419, LIPT1, LONRF1, LOX, LPIN1, LRRK2, LSR, LVRN, MAGI2, MAGI2-AS3, MAP4K5, MAP7D2, MBNL1-AS1, MBTPS1, MDK, MDP1, MED11, MEF2C, MEIS3P1, MERTK, MEST, MIR21,
MLH3, MOXD1, MRPS9, MTCL3, MUC15, MXI1, NAP1L3, NBEAL1, NCSTN, NDUFAF3, NEDD8, NEGR1, NEK9, NELL2, NEMF, NFKBIA, NFKBIB, NFS1, NID2, NME3, NR4A2, NUBPL, NXF2, NXF2B, OGDH,
ORAI3, PAPSS2, PBLD, PCDHB11, PCDHB14, PCDHB2, PCDHB5, PCSK1N, PDCD2L, PDE4B, PDGFD, PDIA5, PEG3, PHF14, PHKA1, PIK3CG, PILRB, PITPNA-AS1, PKD1P1, PLAAT1, PLAT, PLD3, PLEKHA8P1, PLEKHH1, PLPP5,
PLSCR4, PLTP, PMVK, POU6F2-AS2, PRKAB2, PRR16, PRSS16, RAB5C, RABGGTA, RASEF, RBM41, RBM42, RBP7, RELB, RFX5, RGPD8, RHOBTB1, RIT1, RLF, RNF128, RNF135, RPAP3, RPL23AP82, RUSC1, SCAND3,
SCG2, SCML1, SDR39U1, SELENOP, SELENOW, SEPSECS, SERPINH1, SERPINI1, SERTAD1, SETD6, SIGIRR, SLC19A2, SLC25A20, SLC25A21, SLC27A6, SLC35G2, SLC40A1, SLCO4C1, SMC6, SMG9, SNAP91, SNHG19, SOCS2, SOWAHC, SPAG4,
SPIRE1, SPP1, SPRY4-IT1, STAG3, STARD4, STC1, STEAP1B, SUMF1, SUN3, SUPT3H, TARS2, TCAM1P, TDRD9, TGFB1I1, THEM4, THUMPD2, TIGD1, TLCD1, TM7SF2, TM9SF1, TMEM117, TMEM156, TMEM216, TMEM220, TMEM231,
TMEM256, TMEM87B, TOP1, TP53I3, TP53TG1, TPD52L1, TRAM1L1, TRAPPC6A, TRHDE, TRIM23, TRIM58, TRIM6, TRIM9, TSTD1, TTC8, TTPAL, TXNRD3, U2AF1L4, UHMK1, USP44, UXS1, VAMP4, VGLL3, VMA22, VPS72,
WASF3, WASH3P, WASH7P, WDR17, XRCC1, ZBED3, ZC3H8, ZC3HAV1L, ZFAND2A, ZFHX4-AS1, ZFP69B, ZFP82, ZNF14, ZNF146, ZNF204P, ZNF225, ZNF227, ZNF229, ZNF23, ZNF232, ZNF239, ZNF257, ZNF283, ZNF30, ZNF300,
ZNF302, ZNF32, ZNF354A, ZNF382, ZNF383, ZNF404, ZNF430, ZNF432, ZNF566, ZNF569, ZNF571, ZNF585A, ZNF607, ZNF655, ZNF669, ZNF793, ZNF804A, ZNF826P, ZNF846, ZNF91, ZSWIM6

Experiment: TP63 MUT HUMAN GSE8646 CREEDSID GENE 1016 DOWN
